Set: TAK-733_BT-474
Species: Homo sapiens
Database: Harmonizome dataset Tahoe Therapeutics Tahoe 100M Perturbation Atlas
Description: TAK-733 perturbation in BT-474 cell line (Tahoe Therapeutics)
Set type: drug perturbation
Association: gene-drug perturbation associations by differential expression of gene following drug perturbation
Measurement: gene expression by RNA-seq

Increased expression (100):
CEP250, ERBB2, HSP90AA1, INTS6, CDK12, MYH9, CLTC, VEGFA, RPL19, EEF2, TIPARP, SET, PRRC2B, LUC7L3, HSPA8, ENAH, LOC102724023, TBC1D8, SRCIN1, RPL23, LRRC59, ST3GAL1, HSP90AB1, PLEC, HUWE1,
SHANK2, SAMD12, NEDD4L, TRIO, PRRC2C, RPS3, SLC7A5, PSMD3, PABPC1, ALCAM, ADAR, DSPP, PRLR, KRT8, AGAP1, KIF1A, ANKRD11, ZHX2, SEPTIN9, PNN, NCOR2, SIPA1L3, ANKRD17, SLFN5, GAPDH,
STXBP4, PPP1R9B, GRHL1, SRRM2, DYNC1H1, HSPA9, ATXN1, MED13L, HNRNPA2B1, LOC112694756, CATSPERB, DTNA, BPTF, EHMT1, KMT2D, FLNA, UBR5, ADARB1, RPL37A, UBAP2L, ILF3, STIP1, NONO, TMED2, SMARCA4,
AHRR, ABTB2, PPP6R3, MSI2, CREB5, EXT1, PTK2, ARFGEF2, MLLT6, CYP1B1, SF3B1, PBX1, AHDC1, MLPH, LPP, PRRC2A, DNAJB6, TPM3, STX16, FUS, LARGE1, MYLIP, HNRNPA1, KRT86, VAPB

Decreased expression (100):
ZMYND8, VMP1, FBXL20, ASPH, SCD, HMGCS1, GPRC5A, IGFBP5, FTH1, ERO1A, MT2A, HSPA5, SLC38A1, RPS6KA3, RNF19A, ABCC3, TMEM165, ACSS2, SMYD3, AHNAK, TMEM123, ITGA2, NAMPT, WSB1, OSMR,
ANKRD36C, RAB22A, ITGA3, TMSB10, NDRG1, CDH15, GRB7, SDC4, PHLDB2, S100A9, TSC22D2, CCND1, UGCG, HIF1A, ELL2, MDM2, ARID5B, PTMA, PTPN12, MYL12B, SBF2, CD55, CD164, ITGB6, TMC5,
KDM3A, S100A8, S100A14, PFDN4, KDM7A, GPCPD1, UBE2H, S100A6, UBC, ANXA2, SMIM14, LDLR, STAU1, NT5C2, NCOA7, BZW1, SOS2, AREG, TPD52, GDPD1, TPT1, RTN4, SPTSSA, KDM5B, NIBAN2,
PRR11, PPP2R2A, RPS24, RICTOR, MSMO1, UBE2V1, TAX1BP1, USP53, GNAS, ZFP36L1, SERPINA3, PGK1, ADAM9, WASL, ZBTB20, PDK3, TNIK, FAM13A, TMEM45B, SEMA4B, BAIAP2L1, DSG2, MAP1B, DUSP6, DYNLRB1
